Gene list: BE-15-IE57_0.01uM
Species: Homo sapiens
Database: Harmonizome dataset NIBR DRUG-seq U2OS MoA Box Gene Expression Profiles
Description: Dose=0.01uM, 2-(Butane-1-sulfinyl)-4-phenyl-6-(thiophen-2-yl)thieno(2,3-b)pyridin-3-amine, Prostaglandin-degrading enzyme 15-PGDH inhibitor;inhibitor of the prostaglandin-degrading enzyme 15-PGDH targeting HPGD (Novartis, 3337839)
Link: https://pubchem.ncbi.nlm.nih.gov/compound/3337839
Set type: drug perturbation
Association: gene-drug perturbation associations by differential expression of gene following drug perturbation
Measurement: gene expression by RNA-seq

Increased expression (7):
TNFRSF10D, PPM1F, IFI27L2, APRT, RPS7, NDUFS8, RETREG2

Decreased expression (14):
PSMC4, TRIM28, PGF, NUDT22, IFT122, VANGL1, PEX26, EEFSEC, PRNP, ALDH4A1, OSBP, MED16, TEDC2, SPTAN1
